Organism: Homo sapiens
Source: Harmonizome dataset NIBR DRUG-seq U2OS MoA Box Gene Expression Profiles
Set type: drug perturbation
Association: gene-drug perturbation associations by differential expression of gene following drug perturbation
Measurement: gene expression by RNA-seq

Increased expression (2):
- RPL37 (ribosomal protein L37)
- RPL38 (ribosomal protein L38)

Gene list: BD-27-CC87_10uM
Dose=10uM, Amlexanox, Mediator Release Inhibitors targeting S100A12, S100A13 (Novartis, 2161)
Link: https://pubchem.ncbi.nlm.nih.gov/compound/2161
